PIGL
Homo sapiens, Harmonizome dataset LINCS L1000 CMAP CRISPR Knockout Consensus Signatures

phosphatidylinositol glycan anchor biosynthesis class L (NCBI Entrez Gene Database, 9487)

Link: https://ncbi.nlm.nih.gov/gene/9487
Set type: gene perturbation
Association: gene-gene associations by differential expression of gene A following perturbation of gene B
Measurement: gene expression by L1000 assay

Increased expression (249):
XIC, HMGCS1, S100P, CHP1, S100A10, ADIRF, RELB, EZR, RHOB, SERPINA1, CEACAM6, MSLN, GPRC5A, CEMIP, ABHD4, BASP1, TCTA, MBOAT7, MS4A3, RGS4, AZU1, SMC1A, VEGFA, CD55, STC2,
TPSAB1, KCNJ15, SLC2A3, CDKN1A, HMOX1, ELANE, CXCL8, MGAM, CRIP1, CA12, NDRG1, CXCL2, DHCR24, CDH6, KRT18, CLC, UCHL1, FOSL2, RNASE3, PPP1R16B, NEDD9, TAP1, BIK, CLU, HSPA1A,
GAB2, ASS1, APOLD1, KCNJ16, SIK1, PAPSS2, LSM5, STC1, ID4, ZNF395, IFI27, ISG15, BCAT2, AKAP12, IRS2, QSOX1, UBE2L6, DYNLRB1, PEG10, SPINT2, AUTS2, ENPP2, FIS1, HSPA6, PRG2,
SPINT1, MIR22HG, SOX9, P3H2, TOB1, MUC1, SLC4A4, GDF15, CHI3L1, CTSG, FAM171A1, TOMM34, PF4, PLK2, ABAT, DDIT3, NR4A1, BEX1, GNG11, CA2, MXRA7, HSPB8, TPP1, ARNT2, DNAJB6,
DDAH1, TGIF1, CRELD2, TIMM8B, TIMP1, RPS27L, CYP4B1, PNMA2, IGFBP4, GRN, SH3BP4, HBEGF, SLC18A1, H2BC12, IDI1, PITX3, KDM6A, JAG1, SDC4, FAM111A, COL6A3, H1-2, FOLR1, DEFA4, PSMB9,
CDH2, ACAA2, PRKCA, ESYT1, BCL3, CTNNAL1, COXFA4L2, S100A6, DGKD, LGALS3, INHBB, DEFB1, MX1, SCD, PSMB8, LAMP5, CCNA2, SLC16A4, PGD, EVI2A, CTSA, BACE2, TARP, NNMT, TPST2,
PLAAT3, TP53I3, SERPINI1, DNAJB1, RETN, CD79B, CNN3, SQSTM1, RGS16, PRSS3, MICAL2, IL6, GJA1, DYNLL1, ABLIM1, RALY, BPI, NMB, MMP3, SERPINH1, NUPR1, PFKFB3, MFSD1, BMP7, S100A11,
IFIT1, GATA2, IFIT3, GADD45A, XBP1, MSMO1, ATP9A, CPA3, ADAM10, FA2H, BCAS1, SMAGP, S100A12, VAMP8, PENK, ARHGAP29, FXYD2, ODC1, PDE4D, ARHGEF2, CASP9, IFI6, AFF1, UFD1, RAB5IF,
FNBP1L, SLBP, AQP3, ID2, CD74, PI3, NR4A2, DPEP3, CYFIP2, GRB7, GMPR, HERPUD1, BAG3, SPOCK2, LRP4, PLAUR, OLFML3, TRIM22, RAB32, CSF3R, BLTP2, SLC31A2, FAS, ATP6V1E1, IL1R2,
FN1, TMEM41B, DOK5, PRTN3, NRGN, OSBPL2, FPR1, GSN, RAPGEF5, ALDH3B1, RNASE2, NCF1C, ANXA3, CDKN2A, GGT1, ATG2A, ALDH2, LXN, TGFA, RCAN1, SPAG9, RETREG2, GOLM1, PLEKHB2

Decreased expression (248):
RPS4Y1, EIF1AY, KDM5D, BCHE, COL4A6, ADH1B, NRN1, ACTG2, NES, CHRDL1, NUCKS1, PDLIM3, MS4A4A, PBX1, SRPX, S100A8, KYNU, USP9Y, GABRP, SORBS1, AMIGO2, PTPRZ1, DDX3Y, HPGD, COL4A5,
GAS1, PROM1, AMMECR1, SRC, PLN, NPY1R, AK4, RARRES1, SERPINF1, GRIA2, ANO1, LCP1, ACTC1, ADAT1, HLA-DQA1, ALDH1A3, APOD, TFPI, IGF1, ITM2A, PIK3R1, KCNMB1, FABP4, MAGEA3, ALDH1A2,
SUB1, AP1S2, LSP1, GPM6A, CD163, CD59, GSAP, C1QA, CFH, TTTY15, PTGIS, KLHL23, PFN2, MEF2C, AZGP1, PSMD10, JCHAIN, LMOD1, DMD, C1R, EEF1A2, ZNF91, OLFM1, CD300A, DLGAP5,
PLTP, MYH11, ZNF589, SRSF1, REEP1, HMGN5, UBXN7, CES1, CAV1, CTSS, SMARCD2, ZMYM2, SEMA4C, SEMA3C, CD84, MMP12, MFAP5, ZKSCAN1, CYP27A1, TMEM47, ACTB, NLGN4X, GSDME, RB1, MSX1,
BMI1, NOVA1, RTN1, CDC20, HS3ST1, LUM, HSD11B1, GAL, VWA8, S100B, STK10, MS4A6A, TIPRL, NDRG2, DPYD, NIBAN1, TPD52, NLGN4Y, ESR1, MAGEA12, CNR1, GPM6B, PLP1, MGLL, CACNB2,
HMGB1, SETBP1, AKAP7, TDO2, F2R, PIR, CD302, PIP, FPGS, DCLK1, FZD3, ZNF264, ANP32A, CP, GCLC, MEIS2, HCRTR1, GATM, A2M, SERPINB9, ADA, MGP, HSD17B6, TRAF5, MTERF3,
TGFBR3, ASPN, CPM, ELK3, BIRC5, ABCA6, INSM1, DCN, LYPLA1, CTSC, NRIP1, SNCA, GLUL, HSD17B2, B4GALT6, PERP, ANXA10, NTRK2, PAX6, COPS7A, TSEN2, IPO5, RBM26, TPM2, KCND3,
AOC3, LEPR, TXNIP, ZMYND8, TGFB1I1, CD14, NEUROD1, TMEM158, TIMP4, CDK8, UGP2, GPR87, MARCO, C1QB, ELOVL6, INTS6, PHACTR4, NID1, HNMT, LGALS13, MCTP1, HS2ST1, DCAF16, PTCH1, PPP1CC,
CKAP4, IFI16, PRR5L, ZNF652, BRINP3, ADH1C, VSIG4, DES, ITGA8, DCHS1, ACKR3, CPQ, MAPK6, CFHR2, INPP4A, MIA, TMEM45A, SIDT1, CASP8, THYN1, CYP26B1, SNX10, CRTAM, ITPRID2, ALDH3B2,
SFRP1, EIF3E, CD48, C7, PCSK1, ST3GAL6, MMP10, ABCG2, EIF3I, CSDE1, EIF5A, MSR1, MCOLN1, SYNM, SMTN, GANAB, PRKCB, WFDC1, LPAR6, MNAT1, GAS2, IGFBP1, TMA16
